# BRD-A39093044_2-[(chloroacetyl)(3-methoxyphenyl)amino]-N-(2-phenylethyl)-2-thien-2-ylacetamide_A549_6.0_h_10.0_um

Organism: Homo sapiens
Source: Harmonizome dataset LINCS L1000 CMAP Signatures of Differentially Expressed Genes for Small Molecules
Set type: small molecule perturbation
Association: gene-small molecule associations by differential expression of gene following small molecule perturbation
Measurement: gene expression by L1000 assay

Increased expression (114):
- 1060P11.3
- AKAP9 (A-kinase anchoring protein 9)
- AMDHD2 (amidohydrolase domain containing 2)
- APOE (apolipoprotein E)
- ARG2 (arginase 2)
- ARHGEF2 (Rho/Rac guanine nucleotide exchange factor 2)
- ARID4B (AT-rich interaction domain 4B)
- ASNS (asparagine synthetase (glutamine-hydrolyzing))
- ATF3 (activating transcription factor 3)
- ATF4 (activating transcription factor 4)
- ATP2C1 (ATPase secretory pathway Ca2+ transporting 1)
- BHLHE40 (basic helix-loop-helix family member e40)
- BNIP3L (BCL2 interacting protein 3 like)
- BTG1 (BTG anti-proliferation factor 1)
- CCL20 (C-C motif chemokine ligand 20)
- CCNL1 (cyclin L1)
- CD55 (CD55 molecule (Cromer blood group))
- CGA (glycoprotein hormones, alpha polypeptide)
- CLGN (calmegin)
- CLU (clusterin)
- COMP (cartilage oligomeric matrix protein)
- CRISP3 (cysteine rich secretory protein 3)
- CTTN (cortactin)
- CXCL13 (C-X-C motif chemokine ligand 13)
- CXCL8 (C-X-C motif chemokine ligand 8)
- CYB5R1 (cytochrome b5 reductase 1)
- CYP1A1 (cytochrome P450 family 1 subfamily A member 1)
- CYP1B1 (cytochrome P450 family 1 subfamily B member 1)
- DDIT3 (DNA damage inducible transcript 3)
- DMTF1 (cyclin D binding myb like transcription factor 1)
- DNAJB1 (DnaJ heat shock protein family (Hsp40) member B1)
- DNAJB2 (DnaJ heat shock protein family (Hsp40) member B2)
- DNAJB9 (DnaJ heat shock protein family (Hsp40) member B9)
- DUSP1 (dual specificity phosphatase 1)
- EGR1 (early growth response 1)
- EIF2AK3 (eukaryotic translation initiation factor 2 alpha kinase 3)
- ENO2 (enolase 2)
- FGG (fibrinogen gamma chain)
- FOS (Fos proto-oncogene, AP-1 transcription factor subunit)
- FOSB (FosB proto-oncogene, AP-1 transcription factor subunit)
- FOXO3 (forkhead box O3)
- GAB2 (GRB2 associated binding protein 2)
- GABPB1 (GA binding protein transcription factor subunit beta 1)
- GARS1 (glycyl-tRNA synthetase 1)
- H1-0 (H1.0 linker histone)
- HBP1 (HMG-box transcription factor 1)
- HCAR3 (hydroxycarboxylic acid receptor 3)
- HERPUD1 (homocysteine inducible ER protein with ubiquitin like domain 1)
- HK2 (hexokinase 2)
- HMOX1 (heme oxygenase 1)
- HNRNPDL (heterogeneous nuclear ribonucleoprotein D like)
- HSP90B1 (heat shock protein 90 beta family member 1)
- HSPA1A (heat shock protein family A (Hsp70) member 1A)
- HSPA5 (heat shock protein family A (Hsp70) member 5)
- HSPA6 (heat shock protein family A (Hsp70) member 6)
- IER3 (immediate early response 3)
- IFRD1 (interferon related developmental regulator 1)
- IGFBP2 (insulin like growth factor binding protein 2)
- ISG20 (interferon stimulated exonuclease gene 20)
- JMJD6 (jumonji domain containing 6, arginine demethylase and lysine hydroxylase)
- JUN (Jun proto-oncogene, AP-1 transcription factor subunit)
- JUND (JunD proto-oncogene, AP-1 transcription factor subunit)
- KCNJ15 (potassium inwardly rectifying channel subfamily J member 15)
- KDM3A (lysine demethylase 3A)
- KLF2 (KLF transcription factor 2)
- KLF4 (KLF transcription factor 4)
- KLF6 (KLF transcription factor 6)
- KTN1 (kinectin 1)
- LUM (lumican)
- MAN1A1 (mannosidase alpha class 1A member 1)
- MAP1LC3B (microtubule associated protein 1 light chain 3 beta)
- NDRG1 (N-myc downstream regulated 1)
- NEAT1 (nuclear paraspeckle assembly transcript 1)
- NEU1 (neuraminidase 1)
- NFIL3 (nuclear factor, interleukin 3 regulated)
- NPC1 (NPC intracellular cholesterol transporter 1)
- NUPR1 (nuclear protein 1, transcriptional regulator)
- P4HA2 (prolyl 4-hydroxylase subunit alpha 2)
- P4HTM (prolyl 4-hydroxylase, transmembrane)
- PABPN1 (poly(A) binding protein nuclear 1)
- PCK2 (phosphoenolpyruvate carboxykinase 2, mitochondrial)
- PER1 (period circadian regulator 1)
- PILRB (paired immunoglobin like type 2 receptor beta)
- PMAIP1 (phorbol-12-myristate-13-acetate-induced protein 1)
- PNKP (polynucleotide kinase 3'-phosphatase)
- PPFIA1 (PPFI scaffold protein A1)
- PPP1R15A (protein phosphatase 1 regulatory subunit 15A)
- PTGS2 (prostaglandin-endoperoxide synthase 2)
- RAP1GAP (RAP1 GTPase activating protein)
- RBP4 (retinol binding protein 4)
- RGS1 (regulator of G protein signaling 1)
- RHOB (ras homolog family member B)
- RRAGD (Ras related GTP binding D)
- RSRC2 (arginine and serine rich coiled-coil 2)
- S100A7 (S100 calcium binding protein A7)
- SAT1 (spermidine/spermine N1-acetyltransferase 1)
- SERPINA1 (serpin family A member 1)
- SERPINE1 (serpin family E member 1)
- SFN (stratifin)
- SLC16A6 (solute carrier family 16 member 6)
- SLC2A10 (solute carrier family 2 member 10)
- SLC2A3 (solute carrier family 2 member 3)
- SLC75A1 (solute carrier family 75 member 1)
- SOX9 (SRY-box transcription factor 9)
- SYT1 (synaptotagmin 1)
- TFE3 (transcription factor binding to IGHM enhancer 3)
- TREM1 (triggering receptor expressed on myeloid cells 1)
- TRIB1 (tribbles pseudokinase 1)
- TRIB3 (tribbles pseudokinase 3)
- TSC22D1 (TSC22 domain family member 1)
- TSC22D3 (TSC22 domain family member 3)
- WDR45 (WD repeat domain 45)
- WSB1 (WD repeat and SOCS box containing 1)
- ZFP36 (ZFP36 zinc finger CCCH-type)

Decreased expression (82):
ACTG2, ACTN1, ADH5, ASF1A, BAG5, BCHE, C1orf116, C6orf62, CBR3, CCL2, CCNA2, CD200, CDCA4, CDKN2C, CEP68, CKB, COL1A2, COX11, CRYBG1, CTSS, DKK3, DPYSL3, EMX2, EPN2, FAM107A,
FANCF, FHL1, GADD45B, GATM, GINS1, GJA1, HES1, HPGD, ID2, IL1RAP, IMP3, INPP5A, IRF8, ISG20L2, JADE2, KANK2, KIAA0485, KLF10, KRT7, LDHB, LGALS1, LOC100505650, LRRC17, LYZ, MRPL15,
MRPL3, MSH6, NDN, NETO2, NLRP2, NOL3, NRIP1, PA2G4, PCCB, PLN, PPP1R3C, PPP2R5C, PRKAR2B, RAB4A, RASSF2, RNF128, RRP1B, RRS1, SACS, SALL2, SEPHS1, SOX11, STARD7, SUMO3, TCF4,
TFPI2, TGFBR3, TMEM14B, TSPAN12, TYRP1, UBE3C, UBR7
